Organism: Homo sapiens
Source: Enrichr library Table Mining of CRISPR Studies
Set type: hits from tables of published CRISPR screens

Genes (9):
- H2AC1 (H2A clustered histone 1)
- H2AC12 (H2A clustered histone 12)
- H2AC14 (H2A clustered histone 14)
- H2AC18 (H2A clustered histone 18)
- H2AC20 (H2A clustered histone 20)
- H2AC21 (H2A clustered histone 21)
- H2AC25 (H2A clustered histone 25)
- H2AC6 (H2A clustered histone 6)
- H2AC7 (H2A clustered histone 7)

Gene list: Weight carcinogenesis relation isoforms histone, PMC6158624 (Table1)
Study: PMC6158624
